# chlorpromazine-426

Organism: Homo sapiens
Source: Harmonizome dataset CMAP Signatures of Differentially Expressed Genes for Small Molecules
Set type: small molecule perturbation
Association: gene-small molecule associations by differential expression of gene following small molecule perturbation
Measurement: gene expression by microarray

Increased expression (100):
ACACA, ELOB, ZC3H12A, LMO3, HRG, CDC42EP2, DENND5A, FOXO1, DLEC1, FKBP1A, TCIRG1, VPS33B, RBL2, TXN, TNIK, DXO, RBM8A, GABPB1, APP, KLHL28, PMEPA1, DHFR, PI4KB, KCTD2, TMEM39A,
IRAK4, DDX11, ATXN2, CLBA1, MRPS31, SPTBN5, ADORA2B, ASCL1, N4BP2L2, TMEM242, PEX11A, BMPR1A, YY1AP1, IFIT2, MADCAM1, CROT, PRDM14, ZNF710, CDC25C, WWOX, YLPM1, CLCN7, DCLRE1C, TNFSF8, CYLC1,
RPS2, CD44, SLC17A4, STX5, F2RL1, JAKMIP2, CAPN7, SLC6A3, MCAM, RAMP1, EFNA1, PTGDS, ALDH3B1, CREB3, YIPF6, NUCB2, MED13L, GRK6, HMGXB3, EPM2AIP1, TRIM8, RBM5, IL11, HTR4, FKBP2,
ENOX2, RSAD1, RAB3GAP2, ADAM12, PKNOX1, PNPLA6, SIGLEC15, NDC80, POLG, ARMC7, TTLL4, APOOL, RRAS, CTTN, BMAL1, SUPT6H, SH2D1A, TFPI, FAM3A, CCNP, SLC66A2, RETREG1, KIR2DL3, AP1G2, ZNF154

Decreased expression (98):
SLC30A1, CD82, NDRG4, CAPG, OVOL1, MLYCD, ADAM15, RAP1GAP2, PFKFB3, CHRM4, HPN, CCP110, CLXN, ITIH2, XPNPEP3, IRF9, CLCN6, CLEC10A, LRP5, CNR2, AURKC, ADAM23, LARS1, DENND4B, ERN2,
PDP1, TLN1, KCNJ14, TMPRSS5, BCL2L14, DSCAM, LGALS13, QTRT1, CHD2, COLGALT2, MTMR10, TENT5C, POMT1, BHMT, VPS35L, TGFBRAP1, SCIN, CDK9, ZFR2, FSCN3, CFAP70, MMP3, SMA4, TYR, LMTK1,
CA7, GNA13, TGM5, GRIP2, RNASEL, MUC2, TRAF2, TP53TG5, OR1G1, TRAV8-3, POU4F2, CHRNA9, LENEP, PARG, KIAA0509, PCDHB6, ACKR5, HP, S100A1, CDH3, MAPK3, TBR1, REM1, SIL1, ITGA5,
PHC1, ARSF, NUDT18, SLC39A7, ARSA, GRIN2A, DENND4C, NMNAT2, RASAL1, PRICKLE3, PTPRT, ZNF586, CA5A, ARRB1, EXD3, EHMT1, HOXA4, SLC5A1, AKR1B1, CNTFR, CCDC33, STAC, OR7E156P
